Organism: Homo sapiens
Source: Enrichr library LINCS L1000 Chem Pert
Set type: genes differentially expressed after treatment with a drug or compound
Resource: https://clue.io/

Up-regulated or higher (70):
- ABR (ABR activator of RhoGEF and GTPase)
- ACBD3 (acyl-CoA binding domain containing 3)
- ADSL (adenylosuccinate lyase)
- AFF1 (ALF transcription elongation factor 1)
- AGFG2 (ArfGAP with FG repeats 2)
- AKR1C2 (aldo-keto reductase family 1 member C2)
- ANKRD12 (ankyrin repeat domain 12)
- AP3S2 (adaptor related protein complex 3 subunit sigma 2)
- APOC4 (apolipoprotein C4)
- APOD (apolipoprotein D)
- APOF (apolipoprotein F)
- ASGR2 (asialoglycoprotein receptor 2)
- CACNB2 (calcium voltage-gated channel auxiliary subunit beta 2)
- CAPN9 (calpain 9)
- CASKIN2 (CASK interacting protein 2)
- CD81 (CD81 molecule)
- CDKN1C (cyclin dependent kinase inhibitor 1C)
- CHCHD7 (coiled-coil-helix-coiled-coil-helix domain containing 7)
- CHN1 (chimerin 1)
- CLIP1 (CAP-Gly domain containing linker protein 1)
- CLN3 (CLN3 lysosomal/endosomal transmembrane protein, battenin)
- COCH (cochlin)
- COMMD4 (COMM domain containing 4)
- CYP4B1 (cytochrome P450 family 4 subfamily B member 1)
- DHRS12 (dehydrogenase/reductase 12)
- DKC1 (dyskerin pseudouridine synthase 1)
- DKFZP434A062 (uncharacterized LOC26102)
- DOCK6 (dedicator of cytokinesis 6)
- DRD1 (dopamine receptor D1)
- EDA (ectodysplasin A)
- EIF3A (eukaryotic translation initiation factor 3 subunit A)
- EP300 (EP300 lysine acetyltransferase)
- ERG (ETS transcription factor ERG)
- ERG28 (ergosterol biosynthesis 28 homolog)
- FBXL12 (F-box and leucine rich repeat protein 12)
- FKBP1A (FKBP prolyl isomerase 1A)
- FZD9 (frizzled class receptor 9)
- GAP43 (growth associated protein 43)
- GCG (glucagon)
- GNAI3 (G protein subunit alpha i3)
- GOLGA1 (golgin A1)
- HADHA (hydroxyacyl-CoA dehydrogenase trifunctional multienzyme complex subunit alpha)
- HEG1 (heart development protein with EGF like domains 1)
- HNRNPL (heterogeneous nuclear ribonucleoprotein L)
- IDUA (alpha-L-iduronidase)
- IFT81 (intraflagellar transport 81)
- IL13RA1 (interleukin 13 receptor subunit alpha 1)
- IL17RC (interleukin 17 receptor C)
- IMPG1 (interphotoreceptor matrix proteoglycan 1)
- ITGA8 (integrin subunit alpha 8)
- ITGB4 (integrin subunit beta 4)
- KBTBD11 (kelch repeat and BTB domain containing 11)
- KNG1 (kininogen 1)
- MYBL2 (MYB proto-oncogene like 2)
- MYO10 (myosin X)
- NEU2 (neuraminidase 2)
- NPM1 (nucleophosmin 1)
- NR3C2 (nuclear receptor subfamily 3 group C member 2)
- PKP3 (plakophilin 3)
- PROM1 (prominin 1)
- PTK2B (protein tyrosine kinase 2 beta)
- PUM2 (pumilio RNA binding family member 2)
- RMC1 (regulator of MON1-CCZ1)
- RRP1B (ribosomal RNA processing 1B)
- SPACA9 (sperm acrosome associated 9)
- STAMBP (STAM binding protein)
- SYNRG (synergin gamma)
- TGFBR2 (transforming growth factor beta receptor 2)
- TMEM97 (transmembrane protein 97)
- VAV3 (vav guanine nucleotide exchange factor 3)

Down-regulated or lower (67):
ABCA5, ABCA6, ACTL8, AMACR, AOX1, ARL6IP1, ARPC2, ATP6V0C, BHLHE40, BLMH, CA4, CARMIL1, CCHCR1, CCL5, CDC40, CNOT7, CPNE6, CSNK1G1, DDX3X, EHMT1, EIF2B3, EPB41L2, EPS8L1, FAM149B1, FAM153A,
FKBP4, FPGS, H3C8, HDAC6, IFNA2, IPO9, ITCH, ITGB5, JPT2, KCNJ12, KIF5C, NSUN5P1, PAIP1, PEA15, PIGH, PMAIP1, POLR1HASP, PON1, RUVBL1, SH3BP5, SMNDC1, ST6GAL1, STUM, YWHAE, ZNF783,
ZNF787, ZNF79, ZNF839, ZNF84, ZNF93, ZNHIT1, ZNHIT2, ZNHIT3, ZNHIT6, ZNRF4, ZP2, ZPBP, ZRSR2, ZSCAN12, ZSCAN16, ZYX, ZZEF1

Set: CPC006 EFO27 6H-BRD-K57080016-80.0
